Organism: Homo sapiens
Source: Harmonizome dataset LINCS L1000 CMAP Chemical Perturbation Consensus Signatures
Set type: small molecule perturbation
Association: gene-small molecule associations by differential expression of gene following small molecule perturbation
Measurement: gene expression by L1000 assay

Increased expression (75):
NFKBIB, CCL15, CDK6, HK2, GPC1, TBL2, CDC20, C1orf105, GRK4, AKAP3, PDK1, CNR1, ACRV1, NPC1, PLIN3, TFB1M, GPC4, BTF3P11, MMP7, AGPAT4, GALNT2, ALG13, NCKAP1L, LINC00667, CAMK2N1,
JAM3, VDAC1, PAX8, LDHC, UXS1, CSTF3, CLEC11A, ANKRD36, SYNGR1, INSIG2, LIPG, LSM7, SLC25A12, KAZN, SLC2A8, CITED2, KCND3, PEG10, ADORA1, SH3BP5, TARBP1, ENO1, VCX2, COL9A2, CABYR,
MGLL, CNNM4, NLGN4Y, ZNF593, RASGRF1, UBXN4, HSD17B3, GPA33, FAM110B, WNT5A, ZNF34, MTX2, MOG, FNDC11, ZCWPW1, NEK3, MAP6D1, CMAHP, MXRA5, TXN, HSPB3, DEPTOR, ELOVL1, MOXD1, SLC2A5

Decreased expression (54):
CISD1, EGR1, ZNF749, APPBP2, VPS35, DLD, MOK, KCNK3, P4HA2, GSTM2, SLC25A14, OR7C1, ARHGEF15, TATDN2, PRKAR2A, GSTM1, C6orf47, MYO1C, SNTB2, PIGT, FH, NFKB2, DDX21, TSPYL1, POLR3F,
LINC01278, DERL2, DIS3, UBE3A, GSTA3, GNG12, GABRG3, QTRT2, GOLM1, PPIB, RBM34, PDIA6, IK, GFOD2, USH2A, MLYCD, SRSF6, SDCBP, TBX6, SEMA3G, CENPO, ADIPOQ, PRKD3, GPR75, SLC66A1,
IFNAR1, SLC7A10, DGKI, CENPBD2P

Gene list: BRD-K23429973
